Organism: Homo sapiens
Source: Harmonizome dataset Tahoe Therapeutics Tahoe 100M Perturbation Atlas
Set type: drug perturbation
Association: gene-drug perturbation associations by differential expression of gene following drug perturbation
Measurement: gene expression by RNA-seq

Increased expression (100):
LMO7, LCN2, GCLC, EXT1, NFAT5, AKAP13, GULP1, DST, RNF213, ZSWIM6, PHF3, INTS6, SIPA1L2, STS, PLSCR2, VMP1, FTL, SP100, VCL, ERN1, MYO1E, IFIT2, CATSPERB, KYNU, SMAD3,
SYNE2, SERINC5, IFIT3, ETV6, HSP90AA1, LPP, PDZD8, MX2, MCU, TMC5, CTNNA1, ELOF1, ALCAM, HKDC1, TJP1, ZNF292, DNAJC15, IFI6, ITGA2, LURAP1L, RABGAP1L, FNIP2, MAP7, HIVEP2, SIK3,
N4BP2L2, MACC1, C6orf132, TNFRSF21, RND3, RBM47, ZBTB20, TOX3, HSP90AB1, TMEM65, DPP4, MX1, ZHX2, MYO5B, FZR1, CYP3A5, UBAP2, RPS6, EPS8, BCL2L1, DIP2B, CLOCK, EFNA5, LIMA1, IMMP2L,
XAF1, MAP4K3, PARP14, SYT1, PDLIM5, BAZ1A, DIAPH1, TRIM2, YAP1, JAK1, ARIH1, WWOX, RPS12, AREG, POF1B, SLC20A2, MAN1A1, TSC22D1, DCBLD2, SPTBN1, CRIM1, GK, ISG15, INPP4B, NABP1

Decreased expression (100):
HSP90B1, ZMYND8, EGR1, SCD, HSPA5, NDRG1, CHST11, ITGA6, P4HA1, EZR, FOS, ATP2C2, H1-0, CCNL1, TOP2A, PTMA, UBC, RUNX1, PDIA3, PTEN, LYZ, GMDS, DIAPH3, RNF149, SREBF2,
BCLAF1, PRKCA, STK39, PCK1, BTBD9, LDLR, CD46, ZKSCAN1, ATP1B1, RHOBTB3, GRK3, P4HB, WDR45B, ARHGAP26, NPSR1, CANX, TMPRSS4, MBNL2, YWHAZ, CALR, NEDD9, NAMPT, MKI67, PKM, SORBS1,
GFPT1, RBPJ, HLA-B, ZMYM2, ELF3, IRF1, POLR2A, RBM39, AHNAK, FUT8, RNF43, CMIP, TNFRSF10B, PRELID2, HDAC4, EGLN3, HIVEP3, UBR2, SCARB1, ABHD2, SEMA4B, PDIA4, CALU, SMC4, ERRFI1,
TXNIP, HDLBP, LOC112694756, SEC31A, JUN, BRCA2, SEC61A1, SPATA13, KDM3A, NKD1, PTBP3, WSB1, LOC102724023, ACBD3, MCTP2, SNTB1, TMEM263, COPA, GNPDA1, SDCBP2, ZNRF3, NCKAP5, HMGCS1, ITPKC, GRIN2B

Set: Bimiralisib_COLO 205
Bimiralisib perturbation in COLO 205 cell line (Tahoe Therapeutics)
